AD-93-VC77_10uM
Homo sapiens, Harmonizome dataset NIBR DRUG-seq U2OS MoA Box Gene Expression Profiles

Dose=10uM, 4-(1-((1-Naphthyl)methyl)benzimidazole-2-ylthio)butyric acid, Known Chymase inhibitor targeting CMA1 (Novartis, 10270889)

Link: https://pubchem.ncbi.nlm.nih.gov/compound/10270889
Set type: drug perturbation
Association: gene-drug perturbation associations by differential expression of gene following drug perturbation
Measurement: gene expression by RNA-seq

Increased expression (9):
TRMT112, PFN1, S100A6, MCM4, RHOG, S100A11, S100A2, NOP10, KRT81
